Expression In Striatum Of 90 D HdhQ111 HD Mice With mGluR5 WT Background GSE50379
Mus musculus, Enrichr library HDSigDB Mouse 2021

Study: GSE50379
Set type: gene signatures collected for Huntington's disease research
Resource: https://www.hdinhd.org/

Genes (75):
- Cdhr1 (cadherin-related family member 1)
- Kcnj10 (potassium inwardly-rectifying channel, subfamily J, member 10)
- Lypd1 (Ly6/Plaur domain containing 1)
- Eqtn (equatorin, sperm acrosome associated)
- Adora2b (adenosine A2b receptor)
- Ccl19 (C-C motif chemokine ligand 19)
- Cdv3 (carnitine deficiency-associated gene expressed in ventricle 3)
- Abi3bp (ABI family member 3 binding protein)
- Glo1 (glyoxalase 1)
- Dusp12 (dual specificity phosphatase 12)
- Ddit4l (DNA-damage-inducible transcript 4-like)
- Slc6a16 (solute carrier family 6, member 16)
- Sstr5 (somatostatin receptor 5)
- Gabra2 (gamma-aminobutyric acid type A receptor subunit alpha 2)
- Hsd17b7 (hydroxysteroid (17-beta) dehydrogenase 7)
- Aldh1a7 (aldehyde dehydrogenase family 1, subfamily A7)
- Ermard (ER membrane associated RNA degradation)
- Hpgd (hydroxyprostaglandin dehydrogenase 15 (NAD))
- Abhd14b (abhydrolase domain containing 14b)
- Plek (pleckstrin)
- Trat1 (T cell receptor associated transmembrane adaptor 1)
- Chmp4c (charged multivesicular body protein 4C)
- Cfap54 (cilia and flagella associated protein 54)
- Glp1r (glucagon-like peptide 1 receptor)
- Mrpl20 (mitochondrial ribosomal protein L20)
- Alad (aminolevulinate, delta-, dehydratase)
- Fut10
- Fggy (FGGY carbohydrate kinase domain containing)
- Slc37a4 (solute carrier family 37 (glucose-6-phosphate transporter), member 4)
- Aim2 (absent in melanoma 2)
- Sfrp1 (secreted frizzled-related protein 1)
- Psmd6 (proteasome (prosome, macropain) 26S subunit, non-ATPase, 6)
- Lpl (lipoprotein lipase)
- Adcy1 (adenylate cyclase 1)
- Dnah6 (dynein, axonemal, heavy chain 6)
- Ocel1 (occludin/ELL domain containing 1)
- Sigmar1 (sigma non-opioid intracellular receptor 1)
- Bank1 (B cell scaffold protein with ankyrin repeats 1)
- Fxyd2 (FXYD domain-containing ion transport regulator 2)
- Lta4h (leukotriene A4 hydrolase)
- Dctn3 (dynactin 3)
- Cd72 (CD72 antigen)
- Abhd10 (abhydrolase domain containing 10)
- Hmbs (hydroxymethylbilane synthase)
- Shisa6 (shisa family member 6)
- Snrpe (small nuclear ribonucleoprotein E)
- Pcdhb13 (protocadherin beta 13)
- Mid1 (midline 1)
- Masp2 (MBL associated serine protease 2)
- Epm2a (epilepsy, progressive myoclonic epilepsy, type 2 gene alpha)
- Upk1b (uroplakin 1B)
- Abhd14a (abhydrolase domain containing 14A)
- Slc15a2 (solute carrier family 15 (H+/peptide transporter), member 2)
- Invs (inversin)
- Mxra8 (matrix-remodelling associated 8)
- Baalc (brain and acute leukemia, cytoplasmic)
- Dpy19l1 (dpy-19 like C-mannosyltransferase 1)
- Cpq (carboxypeptidase Q)
- Mpzl2 (myelin protein zero-like 2)
- Jpt2 (Jupiter microtubule associated homolog 2)
- Prss41 (serine protease 41)
- Klk6 (kallikrein related-peptidase 6)
- Aoah (acyloxyacyl hydrolase)
- Gstp1 (glutathione S-transferase, pi 1)
- Adgrf5 (adhesion G protein-coupled receptor F5)
- Fndc1 (fibronectin type III domain containing 1)
- Gas5 (growth arrest specific 5)
- Obscn (obscurin, cytoskeletal calmodulin and titin-interacting RhoGEF)
- Ltn1 (listerin E3 ubiquitin protein ligase 1)
- Pcdhb19 (protocadherin beta 19)
- Rpl26 (ribosomal protein L26)
- Eapp (E2F-associated phosphoprotein)
- Nsun7 (NOL1/NOP2/Sun domain family, member 7)
- Rnase1 (ribonuclease, RNase A family, 1 (pancreatic))
- Cryab (crystallin, alpha B)
